Set: BRD-K61829047_7b-cis_MDST8_6.0_h_10.0_um
Species: Homo sapiens
Database: Harmonizome dataset LINCS L1000 CMAP Signatures of Differentially Expressed Genes for Small Molecules
Set type: small molecule perturbation
Association: gene-small molecule associations by differential expression of gene following small molecule perturbation
Measurement: gene expression by L1000 assay

Increased expression (66):
- 1060P11.3
- ABCG1 (ATP binding cassette subfamily G member 1)
- ALDH2 (aldehyde dehydrogenase 2 family member)
- ALDH5A1 (aldehyde dehydrogenase 5 family member A1)
- ALDH6A1 (aldehyde dehydrogenase 6 family member A1)
- APBB2 (amyloid beta precursor protein binding family B member 2)
- ASNS (asparagine synthetase (glutamine-hydrolyzing))
- ATF3 (activating transcription factor 3)
- BLNK (B cell linker)
- BLVRB (biliverdin reductase B)
- CA2 (carbonic anhydrase 2)
- CCN5 (cellular communication network factor 5)
- CD55 (CD55 molecule (Cromer blood group))
- CHAC1 (ChaC glutathione specific gamma-glutamylcyclotransferase 1)
- CHI3L1 (chitinase 3 like 1)
- CLIC5 (CLIC family member 5)
- CNPY3 (canopy FGF signaling regulator 3)
- COL6A1 (collagen type VI alpha 1 chain)
- CXCL10 (C-X-C motif chemokine ligand 10)
- DENND2D (DENN domain containing 2D)
- DSP (desmoplakin)
- EGFR (epidermal growth factor receptor)
- EIF5A (eukaryotic translation initiation factor 5A)
- EPAS1 (endothelial PAS domain protein 1)
- FCGRT (Fc gamma receptor and transporter)
- FTH1 (ferritin heavy chain 1)
- FZD6 (frizzled class receptor 6)
- GRB7 (growth factor receptor bound protein 7)
- GSDMB (gasdermin B)
- HCAR3 (hydroxycarboxylic acid receptor 3)
- HLA-DQA1 (major histocompatibility complex, class II, DQ alpha 1)
- HMOX1 (heme oxygenase 1)
- HSPA6 (heat shock protein family A (Hsp70) member 6)
- IGF1R (insulin like growth factor 1 receptor)
- IKZF1 (IKAROS family zinc finger 1)
- ITM2C (integral membrane protein 2C)
- JUP (junction plakoglobin)
- KLHL24 (kelch like family member 24)
- LOC100505650
- MAN1A1 (mannosidase alpha class 1A member 1)
- MAST4 (microtubule associated serine/threonine kinase family member 4)
- MEF2A (myocyte enhancer factor 2A)
- MMP11 (matrix metallopeptidase 11)
- PCK1 (phosphoenolpyruvate carboxykinase 1)
- PDGFRA (platelet derived growth factor receptor alpha)
- PIK3CA (phosphatidylinositol-4,5-bisphosphate 3-kinase catalytic subunit alpha)
- PKP2 (plakophilin 2)
- PLIN2 (perilipin 2)
- PLS3 (plastin 3)
- PLVAP (plasmalemma vesicle associated protein)
- RAB25 (RAB25, member RAS oncogene family)
- RAPGEF5 (Rap guanine nucleotide exchange factor 5)
- RGS16 (regulator of G protein signaling 16)
- S100A9 (S100 calcium binding protein A9)
- SAT1 (spermidine/spermine N1-acetyltransferase 1)
- SCPEP1 (serine carboxypeptidase 1)
- SERPINA1 (serpin family A member 1)
- SIK1 (salt inducible kinase 1)
- SPRED2 (sprouty related EVH1 domain containing 2)
- SULF1 (sulfatase 1)
- TRAPPC6A (trafficking protein particle complex subunit 6A)
- TRDV3 (T cell receptor delta variable 3)
- VEGFA (vascular endothelial growth factor A)
- VTCN1 (V-set domain containing T cell activation inhibitor 1)
- ZNF165 (zinc finger protein 165)
- ZSCAN18 (zinc finger and SCAN domain containing 18)

Decreased expression (71):
- MCAM (melanoma cell adhesion molecule)
- PACSIN3 (protein kinase C and casein kinase substrate in neurons 3)
- THBS1 (thrombospondin 1)
- CRK (CRK proto-oncogene, adaptor protein)
- HMGA2 (high mobility group AT-hook 2)
- TM4SF1 (transmembrane 4 L six family member 1)
- MFAP5 (microfibril associated protein 5)
- RRS1 (regulator of ribosome synthesis 1)
- CD24 (CD24 molecule)
- EREG (epiregulin)
- APOD (apolipoprotein D)
- SNX11 (sorting nexin 11)
- LTF (lactotransferrin)
- ADAMTS1 (ADAM metallopeptidase with thrombospondin type 1 motif 1)
- SUV39H1 (SUV39H1 histone lysine methyltransferase)
- AKR1B1 (aldo-keto reductase family 1 member B)
- CCL2 (C-C motif chemokine ligand 2)
- DNMT3B (DNA methyltransferase 3 beta)
- SRSF11 (serine and arginine rich splicing factor 11)
- FLNA (filamin A)
- SRPX (sushi repeat containing protein X-linked)
- ALCAM (activated leukocyte cell adhesion molecule)
- LIPG (lipase G, endothelial type)
- AMD1 (adenosylmethionine decarboxylase 1)
- ALDH1A1 (aldehyde dehydrogenase 1 family member A1)
- FHL1 (four and a half LIM domains 1)
- TGFBR2 (transforming growth factor beta receptor 2)
- SERPINB2 (serpin family B member 2)
- KDM5D (lysine demethylase 5D)
- EIF1AY (eukaryotic translation initiation factor 1A Y-linked)
- BIRC2 (baculoviral IAP repeat containing 2)
- POLG2 (DNA polymerase gamma 2, accessory subunit)
- DTL (denticleless E3 ubiquitin protein ligase adapter)
- RPS11 (ribosomal protein S11)
- NPAS2 (neuronal PAS domain protein 2)
- PLAT (plasminogen activator, tissue type)
- LUM (lumican)
- YTHDF2 (YTH N6-methyladenosine RNA binding protein F2)
- MARCKS (myristoylated alanine rich protein kinase C substrate)
- NUP98 (nucleoporin 98 and 96 precursor)
- EMP3 (epithelial membrane protein 3 (MAM blood group))
- CYP1B1 (cytochrome P450 family 1 subfamily B member 1)
- FOSL1 (FOS like 1, AP-1 transcription factor subunit)
- CDC25A (cell division cycle 25A)
- MRFAP1L1 (Morf4 family associated protein 1 like 1)
- GALNT6 (polypeptide N-acetylgalactosaminyltransferase 6)
- VCAN (versican)
- DDX3Y (DEAD-box helicase 3 Y-linked)
- TFF1 (trefoil factor 1)
- VAT1 (vesicle amine transport 1)
- ADO (2-aminoethanethiol dioxygenase)
- SACS (sacsin molecular chaperone)
- JPT2 (Jupiter microtubule associated homolog 2)
- NRIP1 (nuclear receptor interacting protein 1)
- CDC6 (cell division cycle 6)
- CDC25B (cell division cycle 25B)
- ELK3 (ETS transcription factor ELK3)
- NOTCH2 (notch receptor 2)
- NXPE3 (neurexophilin and PC-esterase domain family member 3)
- KCTD12 (potassium channel tetramerization domain containing 12)
- PARP2 (poly(ADP-ribose) polymerase 2)
- USP1 (ubiquitin specific peptidase 1)
- NUP62 (nucleoporin 62)
- FASTKD5 (FASTK mitochondrial RNA regulator 5)
- TCN1 (transcobalamin 1)
- CDCA4 (cell division cycle associated 4)
- BRCA1 (BRCA1 DNA repair associated)
- DCLK1 (doublecortin like kinase 1)
- YTHDF1 (YTH N6-methyladenosine RNA binding protein F1)
- TNFSF10 (TNF superfamily member 10)
- PIP (prolactin induced protein)
